Organism: Homo sapiens
Source: Harmonizome dataset CM4AI KOLF21J CRISPRi Gene Perturbation Atlas
Set type: gene perturbation
Association: gene-gene perturbation associations by differential expression of gene A following perturbation of gene B
Measurement: gene expression by RNA-seq

Increased expression (426):
SLC39A13, CFAP410, ING1, RTEL1, ZNF337, SLC25A27, LZTFL1, GABRR3, FNDC10, LRIG3, LSM11, RPRM, TMCO6, USP6, CCDC69, BICC1, OTUD1, OR56A3, DPP7, SFR1, ZFPM2, GRIK1, EID3, PIWIL2, TMEM213,
MAP3K8, TRMT44, RGL1, HLA-F, PCSK7, CNR2, CPEB1, ZNF707, SPDYE10, CLBA1, PLEKHG6, FER1L5, UPK1B, SERPINE3, TAS2R4, CYB561D1, HORMAD1, RUNDC3B, NOXO1, IQCH, DPF3, TRPC3, FRMD3, ZCWPW1, FPR1,
TCP11L2, C7orf78, PNMA6A, ZNF668, MVK, GRHL3, BTN3A3, SLC6A9, FGD3, ZNF16, RELL2, CILP2, ADAMTS5, NPPC, ACTG2, ARAP2, CFAP70, ATG9B, MN1, EHD2, ITIH6, GNG11, KIF25, TFR2, YY2,
PCGF1, MROH6, TDRD7, BAAT, COL15A1, LRRC66, BRICD5, SPN, GRP, VCX, LGALS8, PRDM11, MANEAL, NT5E, SLC44A4, HSBP1L1, CA4, SPATA31G1, TCL1B, ARHGAP36, PAX7, KCNJ6, GJB5, GSTM3, CCDC62,
CCDC68, NFAM1, OLFM3, RSPO2, RAPSN, CXCL1, SLC5A11, RFPL2, GFI1, CA1, TGFB2, HLA-DPB1, DRICH1, LAMA4, ZNF224, KCNQ4, SPIB, ACER1, CC2D1A, GPX2, BEND6, PDE4A, STING1, SH2D2A, ASPNAT,
FAM228A, ABHD14B, NNAT, TMEM265, ASB6, NEURL2, TFF3, APOBEC3H, PLCZ1, MINDY1, ADSS1, H3C7, CIBAR2, TMEM269, SHISAL2A, LOC124902694, LOC124903233, PNMA8C, SPEGNB, SAXO5, H2BC17, DHFR2, NEMP2, STUM, BBOF1,
TRAPPC14, GBA1, FLACC1, H4C2, STPG4, DISP3, SPMIP1, KLF16, AKR1D1, ZSWIM3, LYSMD1, GOLGA6L9, ULBP3, TMEM238, MSX2, MEX3B, GGACT, EDAR, ACMSD, ATP13A1, TMEM229B, HYI, PCDHA5, OAS3, CCDC81,
MAP1LC3A, MBD6, ITK, S1PR2, CDK2, ABHD15, CASKIN1, ITPRIP, PABPC1L2A, BEST4, KIAA1614, CNGA4, SRXN1, SYT10, C3, MYT1, SMIM10L2A, REC114, SCIMP, TIFA, SLC9A2, TBX6, PLEKHD1, SPARCL1, SLC12A5,
COL13A1, RTP1, GEM, TIGD2, DNAJC11, DCLK2, PF4, S100Z, ICAM3, FAM50B, BTNL3, GRK7, NODAL, JAKMIP1, EMP1, HSD17B8, PROSER2, TBC1D9B, TMED6, CD53, SLC11A1, PLET1, SWSAP1, PLXNC1, AMIGO2,
PCED1A, ATP6V0A4, GAL3ST4, MATN4, KLHL27, MRPL44, STBD1, CAV2, PAG1, FNDC4, LRRC45, EXTL1, ZFAND2A, DKKL1, TUBA8, RAB40B, RAB40A, VIL1, KCNK2, SULF1, ZFP69B, UFSP1, SRCIN1, ZNF416, LDLRAD2,
DPH1, CD247, FAT2, SLC38A5, FUT2, ATP10A, BPNT1, TM4SF18, NLRP14, SLC17A9, TMEM255A, SYT5, PDSS1, PLA2G7, MAP10, RNF170, CNRIP1, INCA1, GDPD5, NFKB2, PCDH19, PVR, HELZ, SEC14L4, IL11,
OR2F1, HPSE2, MUC16, KLK14, KLK13, SCUBE2, SMIM18, RWDD2A, SLC4A3, ABCB5, CCKBR, SLCO2B1, BMPER, CATIP, XG, FXYD3, ANKRD42, ZNF404, CLN3, KCNK17, TRAF3IP3, TAS2R43, GPA33, CHP2, ADRA1D,
OTOGL, FLCN, BTBD17, IL10RA, DCLRE1B, KCNH3, HIGD1B, POLM, OR14A2, EYA1, SLIT1, NKD2, MAFG, GPRASP2, DGKQ, IQSEC3, CNDP1, FANCD2OS, CCR10, SLFN5, VEGFC, RASGRF1, CENPT, SPIN4, ZBED8,
ECHDC2, TWIST1, PDGFRA, SLC22A4, SLC22A3, CMPK2, BATF2, CFAP54, MACC1, LIMS2, FZD9, LPAR5, ENG, PIP4K2C, LPAR2, KCNJ12, HHIPL1, VSIG10L, STARD5, LAMP3, DSPP, C3orf70, VMAC, JUN, MPP2,
CTTNBP2, NMU, EIF5A2, NIBAN3, CASZ1, RNF144B, TRIM46, UBE2M, SRPK1, BLCAP, GOT2, EXOG, MTHFD2L, SKA1, CEP170B, CLDN18, CHGA, STARD3, CHST8, DOK5, RAB43, SNX19, ACOX1, FAM114A2, MAST4,
CCAR2, UBE2J1, USP9X, CRYBG2, CYRIB, GABRA5, NUDT11, RUNDC1, PELO, DDX55, PDE3B, PHOSPHO2-KLHL23, ZNF280B, MND1, ERCC3, PCSK9, DNAI4, UPK2, ZNF205, H2AC11, ADPRS, VPS37B, LRRC34, TBX19, UBLCP1,
PHYHIP, RAB19, PLAT, PEX11A, PCTP, LIPI, ITLN2, ZCWPW2, TTN, GPAM, CADM4, UBALD2, SEMA4F, EPHA10, TPRG1L, RANGRF, TRIM73, MROH7, CTC1, INPP4B, CA13, HYLS1, MTG1, EPHA1, STIM2,
ZFP14

Decreased expression (221):
DNAL4, EPB41L4A, FANCF, TANGO2, AP4S1, MPND, TWF1, TMEM214, ZNF493, TPP1, DCTN5, DAZAP2, HEATR6, ZNF502, SMN2, TOPORS, SNTA1, TCTN1, AHR, SRR, C1orf216, MICAL1, SNX16, CDYL2, JMJD4,
ATL1, NUTM2G, VAMP4, SLC24A1, NTNG2, BAG3, GOLT1A, ALG14, MEF2B, FAM131B, ZNHIT2, PGAP3, SYT4, FAIM, ANKRD13D, IQGAP3, TOR1AIP1, WDR91, NFKBIE, NR4A1, SPATA2L, RIN2, MEIOC, H4C4, PHLDB3,
SEMA3F, DEPDC4, ALDH16A1, TNFRSF1B, RAB32, ZNF571, STXBP2, MTMR6, IBTK, COPS4, INTS11, ZC3H3, RRAS2, UAP1, LSAMP, ZNG1A, NUDT12, ESRRG, XPNPEP1, SUPT20H, SLC12A6, MOGS, PARP2, TACO1, MOCOS,
TMEM184B, TEAD1, FUOM, GRB10, PLXNA1, PML, D2HGDH, CRTC3, PLEKHA6, WDR47, ZNG1E, DUSP5, ARHGAP8, EML4, POLD2, DDIAS, MLH1, ZBTB8B, TPMT, SLC1A1, TTC23L, LRRCC1, CCDC85C, RRAS, NPL,
NAA40, UNC13B, LMTK3, RNF114, ANLN, SPOPL, CDYL, ASCC2, FOXK1, VPS36, XPNPEP3, CASP2, SPMIP5, ELMOD3, ZNF789, TSKU, RELL1, RGS14, RXRA, ZNF569, MARCHF2, ZNF175, HTRA1, FERMT1, TMEM140,
CDCP1, ENDOV, DOP1B, MAPKAPK3, OSTF1, ELOVL1, SMIM26, KCNG1, C1orf54, MAD2L2, UNC5B, HNRNPM, C1orf94, CLGN, FAM89B, KLHL22, NRM, TFAP4, PCGF5, RELB, PPIL6, SLC5A10, ZNF333, ZNF780A, KRABD2,
PIANP, SMAD6, TMEM145, SAXO6, MPP1, SLC5A12, LHFPL6, FBXO11, PFDN2, SCYL2, PSMD13, ANAPC1, ANP32E, TSTD1, LSM14B, WDR83OS, LRRC49, MED31, PARVA, RARG, FAM50A, MTM1, DNAJC15, MKNK1, CSRNP3,
POLR1F, PURG, LCOR, CTTNBP2NL, RPS19, AHSA1, LRRC8B, SUSD1, SNAP29, EPOR, YWHAZ, TTYH1, NTRK3, SERF2, MARCHF3, TTC17, SH3BP2, ZNF692, MPPE1, RNF14, QKI, ZNF19, MBLAC2, DNAI3, ARHGAP40,
SLC35G1, RFX5, ITPRIPL2, VCF2, BTG2, TUBE1, PCYT1B, CYP39A1, PLD2, TXNRD2, TOR1B, NRIP3, ZNF771, KLF10, IFIT3, KLHL36, TOLLIP, CLDN11, RILP, CROT, RIOX1

Gene list: RPL36A
ribosomal protein L36a. Cytoplasmic ribosomes, organelles that catalyze protein synthesis, consist of a small 40S subunit and a large 60S subunit. Together these subunits are composed of 4 RNA species and approximately 80 structurally distinct proteins. This gene encodes a ribosomal protein that is a component of the 60S subunit. The protein, which shares sequence similarity with yeast ribosomal protein L44, belongs to the L44E (L36AE) family of ribosomal proteins. Although this gene has been referred to as ribosomal protein L44 (RPL44), its official name is ribosomal protein L36a (RPL36A). This gene and the human gene officially named ribosomal protein L36a-like (RPL36AL) encode nearly identical proteins; however, they are distinct genes. As is typical for genes encoding ribosomal proteins, there are multiple processed pseudogenes of this gene dispersed through the genome. Naturally occurring read-through transcription occurs between this locus and the heterogeneous nuclear ribonucleoprotein H2 (H') gene. [provided by RefSeq, Jan 2011] (NCBI Entrez Gene Database, 6173)
